# Ethylene Glycol-352 mg/kg in Water-Rat-Liver-0.25d

Organism: Rattus norvegicus
Source: Enrichr library DrugMatrix
Set type: genes differentially expressed in rat or human cells and tissues after a compound
Resource: https://ntp.niehs.nih.gov/drugmatrix/

Up-regulated or higher (321):
Aadac, Abcc2, Abcf2, Acadm, Acadvl, Acox2, Acsl4, Acyp1, Adora3, Afg3l2, Agl, Akr1c14, Akr1d1, Aldh3a2, Amacr, Anpep, Aox1, Apcs, Apoa1, Apoa5, Apoc1, Apoo, Araf, Arf4, Asns,
Atp5f1a, Atp5f1d, Atp5mc1, Atp5pb, Atp5po, Atp6v1h, Baat, Babam2, Banf1, Bcap31, Bcas2, Bsg, Btf3, Bzw1, C13h1orf115, C18h18orf32, C1qbp, C4bpa, C4bpb, Calm2, Canx, Capn15, Ccdc22, Cd14, Cd1d1,
Cdc50a, Cdo1, Cdv3l1, Cela1, Cept1, Cert1, Cfi, Chst10, Churc1, Cib1, Cib2, Cisd1, Clcn1, Cldn3, Copa, Copb2, Cops6, Cox14, Cox18, Cox5a, Cox7b, Cp, Crot, Csad, Cstb,
Ctdsp1, Cth, Ctsc, Cxcl12, Cyp2e1, Cyp3a18, Dao, Dapk1, Dennd5a, Dgat2, Dio1, Dmac1, Dmgdh, Dnaja2, Dph3, Dram2, Dync1i2, Eef1b2, Ehhadh, Eif2s1, Eif2s2, Eif3g, Emc3, Ephx2, Faap24,
Fabp7, Fahd2a, Fam120a, Fbp1, Fetub, Furin, G0s2, Gadd45gip1, Gamt, Gc, Gcgr, Gclm, Glod5, Glul, Glyatl2, Grn, Grpel1, Gsta2, Gstm1, Gstt3, Guk1, Hacl1, Hadhb, Herpud1, Hexa,
Hibadh, Hmga2, Hnrnpk, Hp, Hpn, Hrg, Hsd17b2, Hsd17b6, HSD3B, Hspa5, Hspa8, Hspb8, Hspe1, Iars1, Ibsp, Icam1, Immt, Inhbe, Itih3, Itih4, Kcnt1, Kctd6, Kgd4, Pnp, Klkb1,
Kmo, Kmt2b, Kti12, Lamtor4, Lars1, Ldha, Ldhal1, LOC120101643, LOC120102456, Lrp11, Lrpap1, Mag, Mal2, Marchf6, Masp2, Mbd3, Mdh2, Mgat1, Mgat3, Mif, Mmp2, Mpst, Mrfap1, Mrpl16, Mrps5,
Mrps7, Msrb1, Naxd, Ndufa5, Ndufb5, Nfe2l2, Nipsnap3a, Nlgn2, Nme3, Nob1, Npm1, Nptxr, Nqo1, Nr1h4, Nrep, Nupr1, Omd, Osgin1, Oxr1, Pabir1, Pbld1, Pcbp1, Pcca, Pccb, Pcsk7,
Pdlim1, Pecr, Pfdn1, Pfdn5, Pfkfb1, Pgk1, Phb2, Pklr, Pld2, Plg, Pold4, Polg, Polg2, Pop5, Popdc2, Ppa1, Ppif, Ppp1cb, Prdx2, Prph, Psma2, Psma6, Psmb10, Psmb7, Psmd2,
Psmd6, Psme1, Ptpa, Puf60, Pxmp4, Rab5if, Rack1, Ran, Rars2, Rbbp7, Rbis, Rbp1, RGD1564906, Rmnd5a, Rnase4, Rnps1, Rpl12, Rpl23, Rpl39, Rpl6, Rps10, Rps11, Rps15, Rps17, Rps20,
Rps3a, Sarnp, Sars1, Scn4a, Sdhd, Sec11a, Selenbp1, Selenow, Sephs2, Serpina3m, Serpind1, Sert1, Shfl, Shmt2, Slc22a1, Slc22a18, Slc22a7, Slc25a3, Slc27a2, Slc31a2, Slc37a4, Slc3a2, Slc6a13, Slpi, Smad5,
Snx3, Sorbs2, Srm, Ssr4, St3gal6, Stat3, Stmp1, Sts, Sult1e1, Tacr1, Taldo1, Tars1, Tbca, Tcp1, Timm8a1, Tm4sf4, Tmem126a, Tmem14c, Tmem256, Tmpo, Tollip, Trap1, Trappc2, Trim28, Trir,
Txn1, Txnip, Tyrobp, Ubl3, Ubqln1, UGT1A6, Upb1, Usp38, Uxt, Vdac2, Vkorc1, Vps29, Vps51, Vrk3, Wdr12, Wfdc2, Yars1, Yipf1, Zfand6, Zfp598, Zfx

Down-regulated or lower (279):
Abcb11, Acaa1b, Acaa2, Acad8, Acadl, Acly, Acp2, Acsl1, Acss2, Adh1c, Adhfe1, Adipor2, Adra1b, Adtrp, Auh, Agxt2, Ak2, Akr1a1, Alas1, Alb, Aldh6a1, Amfr, Apoa2, Apoe, Arg1,
As3mt, Asic3, Atp5mc3, Atp5mf, Atp6ap2, Bach1, Bri3, C2, C9, Ca3, Cavin3, Ccdc126, Ccdc47, Ccs, Cd302, Cdc42, Cdh17, Chchd3, Chdh, Chmp5, Chpt1, Cideb, Cmbl, Comt, Cope,
Cops4, Cops9, Cpb2, Cpn1, Cpped1, Cpq, Cpt1a, Creg1, Cxcl1, Cyp1a2, Cyp2a2, Cyp2c11, Cyp2c22, Cyp2c6, Cyp3a23-3a1, Cyp51, Cyp7a1, Dcxr, Ddc, Decr1, Desi2, Dhrs1, Dhtkd1, Dnajc3, Uox,
Dpys, Dstn, Dynll2, Ebp, Echs1, Eef1g, Eif5, Enpep, Enpp1, Enpp2, Enpp3, Erlin1, Erp29, Etf1, Etfb, F10, Fabp1, Fads2, Fam162a, Fbxo7, Fbxw5, Fez2, Fmo3, Fmo5, Fth1,
G3bp2, G6pc1, Gabarap, Gbe1, Gda, Gjb1, Gnmt, Gpat4, Gsta3, Gys2, Haao, Hao2, Havcr1, Hhex, Hmgb1, Hmgcr, Hmgn1, Hsd17b10, Idi1, Inmt, Irf2bpl, Isca2, Itm2c, Kat2b, Katnbl1,
Kcna2, Kdelr2, Klf9, Lamp2, Lamtor2, Lcat, Lhpp, Lipc, LOC679725, Manf, Map2k5, Mat1a, Mfsd2a, Mgst1, Mpc1, Mpnd, Mrps16, Mtarc1, Mtarc2, Mtss1, Mvd, Mxd4, Myd88, Ndel1, Ndfip1,
Ndufa10l1, Ndufa3, Ndufaf8, Ndufb11, Ndufb7, Ndufs2, Ndufv2, Nedd4, Nedd8, Nfib, Nipsnap1, Nit2, Nme2, Nr1h3, Nsdhl, Nt5e, Numb, Optn, Orm1, Osbpl9, Ostf1, Otc, Pacsin2, Pah, Papss2,
Pck1, Pdcd6, Pdia3, Pdia4, Pemt, Pgap6, Pgrmc1, Plpp3, Pmvk, Pnpla2, Pnrc1, Pc, Pon1, Prelid1, Prodh2, Psmb3, Psmc1, Psme2, Pts, Pxmp2, Pyroxd2, Qki, Rai14, Rarres2, Rbm25l1,
Rdh11, Retsat, Rfc1, RGD1309362, RGD1565157, Rida, Rnf10, Rnls, Rps6, Rps8, Rpsa, Samm50, Sap18, Sc5d, Sdc2, Sdf2l1, Sdhb, Sds, Sec63, Selenop, Serpina3c, Serping1, Slc10a1, Slc19a2, Slc25a25,
Slc38a3, Slc39a4, Slco2b1, Smim14, Smpd1, Snrnp25, Snw1, Sorbs1, Sparc, Spp2, Srd5a1, Srrm2, Ssna1, Ssr2, Ssr3, Stac3, Stard10, Stradb, Sult1a1, Sult2a1, Swi5, Sypl1, Tgoln2, Thap3, Tmbim6,
Tmed10, Tmed7, Tmed9, Tmem150a, Tmem176a, Tmem50a, Tnfsf12, Tpt1, Tsku, Tspan31, Tst, Ttc13, Ttn, Ufsp2, Ugdh, Ugt2b15, Unc5a, Uqcc2, Uqcrh, Use1, Uso1, Usp7, Vdac3, Wbp1l, Xylb,
Ybx1, Yipf5, Zfp354a, Zfp36l1
